# POU2AF1

Organism: Homo sapiens
Source: Harmonizome dataset LINCS L1000 CMAP CRISPR Knockout Consensus Signatures
Set type: gene perturbation
Association: gene-gene associations by differential expression of gene A following perturbation of gene B
Measurement: gene expression by L1000 assay

POU class 2 associating factor 1.  (NCBI Entrez Gene Database, 5450)

Increased expression (249):
SCGB1D2, SCGB2A1, CLC, ARNT2, PCNA, AMIGO2, ABHD4, ABCC4, XIC, CD40, AQP3, COL4A5, ADI1, CXADR, GNAS, TGFBI, DEFA4, CYP4B1, TFRC, PRSS21, HCRT, ZNF395, CPE, ANXA3, CRISP3,
FOLR1, SCGB2A2, FKBP4, SERPINA1, LYZ, MS4A3, SLCO3A1, MAGEA3, NXN, RAI2, CXCL9, LIMCH1, CHN1, FGFR2, ODC1, FGFR3, EVI2A, CAMP, GSTM3, BANK1, ELANE, PPP3CA, PRG2, ALOX5, PLA2G4A,
NRGN, GREM1, DEGS1, SLPI, S100A8, LSM5, SMC1A, DNAJA3, NVL, MECOM, NHS, TENT4A, FST, LAMA5, CSF2RB, CNPY3, ZBTB18, SH3YL1, FZD5, LAPTM4B, PRDX2, CEACAM8, CDKN1C, RPS6KA5, ZBTB35,
CCNE2, TACSTD2, TOB1, GALNT3, MNDA, MAF, MUC16, EPHA4, TMSB15A, IDO1, DCP2, GJA1, ADIRF, TMPRSS4, PFDN4, GRB7, MSH2, CNIH4, HINT1, HAT1, ESR1, MEIS2, IARS2, LGR4, KRT7,
ADAM9, VTCN1, HHEX, MEIS1, GATA2, FRZB, SKAP2, INHBB, ELF4, RPA3, EPCAM, SLBP, CLEC10A, SLC24A3, BTBD3, REEP5, FOXA1, RAB33A, OLFM4, PDE2A, ITGAE, AKR1C3, RTN2, NQO2, PRC1,
SELENBP1, NPTX1, DEPDC1, UCP2, FOXF1, FASTKD3, TMT1A, TOX3, SLC20A1, EGLN3, NMU, DMBT1, SLC27A3, PF4, TAF1D, MANSC1, MARCHF1, SLC37A4, UPK1B, SNRPG, SORL1, NELL2, RAB21, GNG11, INSIG1,
CCNF, EEF1E1, GNLY, DAXX, PHF10, PRR15L, CCR2, KCNS3, TBC1D30, AFP, SNX5, POLE2, DKFZP586I1420, BPI, ARMCX6, CTNNAL1, ORC1, B3GALNT1, PTPRM, KIF20A, APEX1, NDUFB6, GINS1, GREB1, KIF2C,
FCER1A, HOXD1, CKS1B, MIOS, JCHAIN, ADSL, CTSV, SOCS1, FOXF2, SHROOM2, MPZL2, MGAM, SNAI2, TRIM24, TMEM14B, XCL1, HBZ, P2RY13, PLLP, CCNB1, S100P, COXFA4, SOX17, RAB4A, STXBP2,
ANKMY2, IL18RAP, HBB, PLEKHM1, C4BPA, FUBP1, CEACAM6, DHCR24, KCNK3, NIF3L1, RETN, PLK1, AP1M2, DYNLT1, PSMA2, PDZRN3, F5, ANOS1, VEGFB, ZNF573, UXT, RBL2, LRIG1, KLRB1, CD55,
C3, RGS10, SAC3D1, MTRR, H2AZ2, AGTR1, USP21, ESPL1, CCNB2, TMEM126B, CEP57, NUAK1, MSLN, WFDC1, DLK1, HNMT, EFHC2, CSGALNACT1, PHTF2, GRHPR, MAN2A1, ACTG2, C7, SKP2

Decreased expression (249):
CHP1, IFI27, RPS4Y1, CCN2, IFI6, ALDH1A1, TUBB2A, MX1, ISG15, IGFBP6, IFIT1, AKAP12, IFI44L, MGP, TUBB2B, EIF1AY, OAS1, IFITM1, BEX1, IFITM2, UCHL1, SIRT3, IFIH1, ISG20, SERPINA3,
S100A7, HERC6, CD81, KLF2, TRIM22, RCAN1, RARRES1, CRABP2, USP18, SPINK2, UBE2L6, OAS2, SRC, KRT14, HERC5, EIF5A, DUSP5, ATF3, GLUL, SERPINB3, KLF6, IL13RA2, SPRR2B, B4GALT6, NFKBIE,
MCOLN1, KDM5D, TNFAIP3, TMEM176B, PHLDA1, SERPINB4, KRT6A, AZGP1, POSTN, EREG, CAPN6, LGALS9, AKR1B10, CRYAB, ABHD2, ASCL1, AEBP1, CRCT1, OAS3, CES1, MT1X, OASL, OPHN1, LY6D, AOC1,
IFIT3, LGALS3BP, NRIP3, NAMPT, PROM1, PI3, SPRR1B, ECM1, GSTP1, DDX60, NRN1, RHOB, EMP1, PLA2G2A, RIGI, MYB, SPRY2, SAMD9, PSMB8, RHCG, STK10, RSAD2, CDH2, SHFL, LAPTM5,
THBS2, IFITM3, INHBA, IFIT5, IFI44, PRUNE2, ZMAT3, SRPX2, THBS4, TCTA, SLC67A1, DUSP1, NPEPL1, RHOC, PLP1, AZIN1, XAF1, IRF7, MYO1C, ALDH1A3, CEBPG, BAALC, PCDH9, GPR137B, PLD3,
EIF5, COL9A3, MX2, CRYBG1, VGLL4, SERPINB2, FAM30A, CA12, PLSCR1, ISLR, DNTT, HSPA2, MEN1, DDIT3, F12, CTSB, SLC46A3, ALDH3A1, SORBS3, ACOX2, SATB2, NTRK2, DYNC1LI2, HCLS1, MALL,
CHST11, STAT1, AKIRIN1, ARID4A, POU2AF1, HBEGF, EPB41L3, KHDRBS3, KLK6, KLF9, MT1E, TSPYL5, SRPX, SULF1, GABARAPL1, CD163, FRS2, ABCB1, JUNB, KLK13, TMPRSS11E, CRNN, H2BC12, PELI1, TMEM176A,
NR1D2, LIPG, MDM2, MZB1, ABLIM1, TIMP3, IFI35, DNMBP, PTPRD, SP110, TUBA1A, FMO2, BGN, SPATS2L, ZFAND5, COL2A1, ABHD6, C1S, NIP7, SERPINE1, POLDIP2, SPRR1A, CALCA, GADD45A, PIPOX,
MT1H, PRR7, PNMA2, SMAD2, MRPL23, MT1HL1, TRIP6, NR1H2, ACAA2, CLCA1, NDRG4, CTNNB1, HTR2B, SPRED2, LAMP3, TIPARP, TCTN2, ABCA8, GRN, RIOK3, RFC5, PTN, MARCKSL1, PMP2, PARP12,
IER3, TDRD7, BSG, ABCA6, MIA, BBOX1, CSRP1, A2M, MCTP1, SORBS1, PPP1R15A, BTG1, HIRA, IGFBP2, PGGHG, RAB11FIP1, IRF9, CYFIP1, PPIC, CELF2, ADA, DCHS1, DDX3Y, GADD45B

Link: https://ncbi.nlm.nih.gov/gene/5450
